# CPC001 VCAP 24H-dy131-10.0

Organism: Homo sapiens
Source: Enrichr library LINCS L1000 Chem Pert
Set type: genes differentially expressed after treatment with a drug or compound
Resource: https://clue.io/

Up-regulated or higher (14):
- AHCYL2 (adenosylhomocysteinase like 2)
- AKT1 (AKT serine/threonine kinase 1)
- ANKRD2 (ankyrin repeat domain 2)
- ATP9A (ATPase phospholipid transporting 9A)
- ATXN1 (ataxin 1)
- CAPRIN1 (cell cycle associated protein 1)
- CD84 (CD84 molecule)
- COLGALT2 (collagen beta(1-O)galactosyltransferase 2)
- DUSP14 (dual specificity phosphatase 14)
- GPR25 (G protein-coupled receptor 25)
- KDR (kinase insert domain receptor)
- OXCT1 (3-oxoacid CoA-transferase 1)
- PLXNB2 (plexin B2)
- STAT5B (signal transducer and activator of transcription 5B)

Down-regulated or lower (7):
SNX11 DSG2 GIT2 CPNE3 IDH1 CPOX ME2
